# MCF7 ABT-737 100NM 24H

Organism: Homo sapiens
Source: Enrichr library Sciplex Drug Perturbation Signatures 2025
Set type: genes differentially expressed after treatment with a drug or compound
Resource: https://jaspar.elixir.no/

Up-regulated or higher (497):
ABCC3, ABHD12, ACOD1, ACOX1, ACTG1, ACTN1, ADAMTS19, ADCY1, ADCY9, ADNP, AGO2, ANXA7, AP2M1, APBB2, APLP2, APRT, AQR, ARF1, ARHGAP12, ARHGEF3, ARID1B, ARID4B, ARTN, ASAP1, ASPM,
ATAD2, ATG7, ATOSA, ATP2A3, ATP5F1B, ATXN1, ATXN2, ATXN7, ATXN7L1, BACE1, BAG6, BAZ1B, BCL2L1, BLM, BMP7, BRAF, BRI3BP, BSG, BTBD7, BUB1, CA12, CACNG4, CALR, CAMTA1, CAPN1,
CASZ1, CCDC12, CCDC85C, CCND1, CCT7, CD81, CDC42BPB, CDK12, CDK19, CELSR2, CENPB, CEP350, CERS6, CHD1L, CHD4, CHD8, CHFR, CHLSN, CHST15, CIP2A, CKAP4, CLASP1, CLASP2, CLDN4, CMSS1,
CNOT4, COBLL1, COG4, COX6B1, COX7A2, COX8A, CTBP2, CTNNA1, CUEDC1, CUL4A, CUX1, CXXC5, CYBA, CYRIB, DAG1, DCAF5, DCPH1, DDHD1, DDX24, DENND1A, DHCR7, DHDDS, DIAPH1, DIAPH2, DIS3L,
DLG5, DLGAP3, DMWD, DNAAF5, DNAH14, DNAJC5, DNM2, DNMT1, DNPEP, DOCK1, DOCK7, DPP7, DST, DTNA, DYM, E2F3, ECE1, EEF1D, EEF2, EIF2AK1, EIF3H, EIF3I, EIF3J, EIF4G1, EIF4G3,
EIF5AL1, ELOVL1, ENO1, EP300, EPB41L5, ERC2, ERCC6L2, ESYT1, FAF2, FAM120A, FAM222B, FANCM, FARP2, FBXL5, FBXO34, FBXW11, FDPS, FERMT2, FIGN, FLNA, FOXO3, FREM2, FTH1, FUCA2, GAN,
GAPDH, GATAD2B, GHITM, GINS1, GNA13, GNAI2, GNB2, GNPNAT1, GOLGB1, GPBP1, GPBP1L1, GPC6, GRHL2, GTF2F2, HDGF, HDLBP, HERC4, HIP1, HIVEP3, HNRNPC, HNRNPF, HNRNPR, HNRNPU, HNRNPUL1, HSBP1,
HSP90AA1, IFT46, IGSF1, IMMP2L, INPP4B, IP6K2, ISYNA1, ITGA2, JARID2, JAZF1, KCTD20, KDELR1, KHDC4, KIF11, KIF14, KMT5B, KPNA1, KPNA2, KPNA6, KRT10, KRT8, LAMA5, LMAN2, LOC112694756, LPP,
LY6E, MACO1, MACROD1, MAN2A1, MARCKS, MARK3, MARVELD2, MAVS, MAZ, MBOAT7, MCC, MECP2, MED12L, MED13, MELK, MGAT4A, MKI67, MLXIP, MNAT1, MOSMO, MPP2, MPRIP, MRPL13, MRPS34, MSI2,
MTA3, MTCH2, MTOR, MVD, MYH14, MYO1B, MYO5A, MYO5C, MYO9A, MYO9B, MZF1, NAA15, NAP1L1, NAP1L4, NAV1, NCAM2, NCOA3, NEDD1, NFIB, NHERF1, NHS, NIPBL, NOC2L, NPAS2, NPRL3,
NR2F2, NRG3, NSD1, NTN1, NUCKS1, NUDCD1, NUP153, NUP160, NUP188, OAZ1, OLA1, ORAI2, OS9, OSBPL10, P4HB, PAPSS2, PBRM1, PBX3, PCSK6, PDLIM5, PERP, PFN1, PGR, PHACTR2, PHB1,
PICALM, PIGM, PIP5K1A, PITPNA, PITPNC1, PKM, PLEC, PNKD, POLK, POLR1A, POLR2B, POTEF, PPM1A, PPM1H, PPP1R13B, PPP3CA, PPP3CB, PPP4R3A, PRDX2, PREPL, PRKCA, PRKD2, PRPF38B, PRPF8, PRR11,
PRRC2C, PRSS23, PRSS8, PSMD1, PSMD2, PSMD5, PSMD6, PTGES3, PTMA, PTPN4, PTPRA, PTPRE, PTPRF, PTPRG, PTPRK, PTRH2, PTTG1IP, PXDN, QSOX1, R3HCC1L, R3HDM1, RAB11FIP3, RAB14, RAB33B, RAB3GAP1,
RABGAP1, RABGAP1L, RABL6, RAD21, RAD54L2, RAD9A, RALGPS1, RANBP17, RANBP9, RARA, RASA2, RBBP4, RBL1, RBM17, RBM3, RCAN2, RHOD, RIGI, RMND5B, RNF114, RNF213, RPL18A, RPL23A, RPL26, RPL35,
RPL37, RPL37A, RPL8, RPS11, RPS12, RPS17, RPS19, RPS29, RPS3, RPS6, RPS7, RPS8, RTF1, SBF2, SCAP, SCCPDH, SDC4, SDHA, SEC16A, SECISBP2L, SENP6, SEPTIN11, SEPTIN9, SET, SFXN2,
SHANK2, SHMT2, SHROOM2, SIPA1L3, SKP1, SLC24A1, SLC37A1, SLC7A1, SLCO3A1, SLMAP, SMARCA4, SMARCA5, SMG6, SMURF2, SOX4, SPATS2L, SPG7, SPIDR, SPTBN1, SPTSSB, SQLE, SREBF1, SRFBP1, SRPK2, SSB,
SSH1, SSH2, SSR1, SSR2, SSR3, ST3GAL1, STIP1, STK38, STRN3, STXBP3, STXBP5, SUGP2, SZRD1, TAB2, TACC1, TBC1D9B, TBCK, TBL1X, TCERG1, TCF3, TCF7L1, TDP1, TENT2, TERF2IP, TET3,
TFRC, TGFB2, TIAM1, TLE1, TMEM131, TMEM178B, TMEM245, TMEM41B, TMEM64, TMOD3, TMPO, TMPRSS4, TOB1, TOM1L2, TOMM20, TOP1, TOR1AIP2, TPD52, TPGS2, TRAPPC9, TRIM28, TRIM33, TRIM56, TRIO, TRNT1,
TSC22D1, TTC3, TTF2, TUBA1B, TUBB, TUBB4B, TUBD1, TULP4, UBL4A, UBXN4, UGDH, UNK, USP1, VAV2, VDAC2, VEZF1, VMP1, VPS72, VTI1A, WDR33, WDR45, WDR83OS, WIPI2, WWC1, WWOX,
XBP1, XIAP, XYLT2, YWHAE, ZCCHC7, ZDHHC20, ZFAND3, ZFP36L1, ZFP36L2, ZFP64, ZFYVE16, ZMYND8, ZNF195, ZNF217, ZNF292, ZNF346, ZNF367, ZNF609, ZNF652, ZNF75D, ZSWIM6, ZWILCH

Down-regulated or lower (500):
SF3A3 N4BP2L2 SEPTIN7 FAF1 BMPR2 GORASP2 ABAT GNAQ SOS2 IBTK PTPN1 TLK2 USP32 NRIP1 TRIM37 KITLG TRAPPC12 KDM4B CCDC170 PAWR NT5C3A VPS13B NPDC1 PARD3 TTLL10
HSPB1 ZC3H13 MFN1 RPL12 TMEM164 SERINC5 CALU NCOA2 NECAB1 ZCCHC2 UBE2B TPR UBAC1 ATP2B1 NCKAP5 SLC20A2 CUL3 POLR2I TPX2 EVL FOXP1 RYBP ACAP2 TENM3 RPL35A
SPAG9 ARIH1 SMYD3 ADGRG6 SLC44A1 RPS6KB1 SYNE2 TSG101 HELLS SKIC3 KDM2A BIRC6 KDM6A ZC3HAV1 ETFA SMC5 PPP2R3C RITA1 AKAP9 FER ST14 GOLPH3L LRBA AGR2 KDM4C
COP1 HUWE1 OGA S100A10 RABEPK BRIP1 TCEAL4 HDHD3 RPL15 MAP4K5 CHD9 TBK1 AARS1 STAT3 SCD TPM3 TRIP12 POGZ BCL2L2-PABPN1 ZNF398 SEMA3C EPS8 PPHLN1 ASXL2 USP9X
PPIB VCL MALRD1 MAP3K5 TMED10 MYH9 ELOB TMBIM6 TM9SF4 RGS6 BCL2 SLC39A11 MCU EPCAM LSM14A CLDN3 CCNT1 MARCHF5 ST8SIA4 AZIN2 ZC3H14 MAP2K5 SLC39A6 IL13RA1 NDFIP1
PITPNB KLF6 ARHGAP24 WDPCP ATP6V1G1 ABHD2 PKP4 AK1 SCMH1 FRMD5 THSD4 IST1 DROSHA LGALS3BP LMBR1 UBA2 RBM25 SLC38A2 SCUBE2 CSTPP1 PIGU RAB31 SLC24A3 AP3B1 RPL36A
EEA1 MYO16 PUM1 ODR4 HIPK2 TMEM214 DPY19L3 RAD51B ITPRID2 CYFIP1 EEF1B2 ELOF1 LDLRAD4 HIBCH HERC1 WWC2 BRF1 HS3ST3A1 AKAP8 PRKCE MUSK GCN1 WIPF1 DMTF1 BICDL2
DSTN NBAS RAB11FIP1 FRYL ERC1 CEP104 SKA2 MAP3K20 FHIT SPIRE1 LPGAT1 ALMS1 GLCCI1 MIDEAS PLXDC2 ANKS3 DYNC2H1 FOXA1 CTNNB1 BTBD9 WBP11 STK24 FAU CNNM2 RTN4
RASSF8 KYNU UBAP2L RC3H2 CELSR1 CCNI CPA6 PSME1 ANKRD11 SERPINA3 SMIM44 MAML3 STMN1 RPL30 TTC39C TNRC18 IGFBP4 H4C8 EIF2AK3 GPD1L COBL RFWD3 MAST4 EEIG2 NFXL1
CST3 SIDT1 NBR1 LEMD3 BCAS3 SRGAP1 G3BP1 TFF1 MUC16 CD44 PDPR DDX46 PRKCI IRF3 CCDC57 DNMT3A SULF2 ABHD17B TPT1 CD9 APOD NFATC3 SPNS1 UBE2D2 BLTP2
GATAD1 PCDH7 TBC1D9 DDAH1 LNPEP FUBP3 GREB1 TRAPPC8 TOP2A PCLO PMEPA1 KMT2C RPS2 ESRP1 DSCAM PLEKHA5 FHIP1A CARMIL1 SMIM14 ISY1-RAB43 PPM1D RCOR1 PIP4K2A ZNRF1 AFG2A
CLU MBTPS1 TMEM120B SND1 SLC2A10 ZMYM2 PARD6B UBE2H DDX6 BAZ2B UBAC2 OST4 CMYA5 TPM4 DAAM1 EFTUD2 PDS5B AREG FMN1 CADM1 TAF15 RICTOR HELZ2 RBM39 TAF1
EPC1 LITAF TXNIP KRT19 ACSL3 ZZZ3 RNF168 YWHAZ CAB39 HACL2 YY1AP1 NDUFS1 PLD3 JMJD1C UBXN7 MACROD2 TAPBP NUP155 DESI2 PBX1 TBL1XR1 S100A11 RAP1B ARFGEF2 MCM3AP
ANK3 GNGT1 RUNX1 CAND1 NPAS3 RAB1A GFRA1 EIF2AK2 COX6C UTRN CTNND2 ST6GALNAC2 ATP5F1E THOC2 OGT HIBADH COL4A5 TMED4 TMC4 DLG1 WDTC1 POLR2L PSMD8 KIAA0319L SH3BP5
COA1 LDLR LUC7L3 ARL15 SCFD1 MBTD1 RTTN SLX4IP ATRN AIFM1 ZC3H18 COG6 CLIC4 MICU1 REV3L YTHDC1 BRD4 ATP5F1A ATL3 VAV3 IGFBP5 MTIF2 UBE2K BPTF RERG
PLEKHA7 AGO3 DSTYK B4GALT1 SNX5 EPB41L1 ADAR PRLR NEMF SLC7A2 NRCAM NMD3 FBXL17 PTPN14 MAPK3 FAM174B MEIS2 GNA14 LTBP1 RB1CC1 CFAP44 FZR1 SFMBT2 RTN3 RSL24D1
USP11 CALCR TNKS TMEM184C IFI6 SIPA1L1 TNPO1 SPPL2A POM121C ABCA12 FBXO42 RHOBTB3 HECTD4 PLEKHA6 RNF43 LRIF1 HIF1A AKAP13 KIAA1217 NEK7 MIPOL1 SLC25A25 RNF38 SOS1 SMURF1
BCKDHB KDM5B LRMDA WASL NADSYN1 CDC42SE2 FBXO11 SETD5 DENND1B PJA2 CYB5R3 USP8 ERBB3 ARFGEF3 HEATR6 ULK4 BBLN NT5C2 STAT6 TNKS2 ANAPC5 PRPF6 RNF216 IGF1R DHX29
ADGRV1 SLC35E1 TPM1 MYL12A LIMS1 PEAK1 HCFC1 TRPS1 NCOR1 PDCD4 TP53BP1 POLR2A IPO9 CCSER1 ZDHHC14 NAALADL2 HDAC8 KIF21A SACK1B PDZRN3 PCNT TM9SF3 SPAST CEP95 KIF13A
SCLT1 PSMF1 PPDPF TMEM127 ABL2 PPP6R2 FLOT1 SREBF2 ANKS1B NEO1 TCF7L2 GRHL1 RPL5 MAP4K4 ATP1B1 WSB1 ZFHX3 TJP1 RNF115 PLXNA4 LOXL2 SCAI NRP1 BBX SYTL2
